# MGS1030 Murine C2C12 myotube 36h diff E1A dedifferentiation induction YH47 mutant v control GSE28457

Organism: Mus musculus
Source: Enrichr library SysMyo Muscle Gene Sets
Set type: genes differentially expressed in disease samples or models against controls
Resource: http://sys-myo.rhcloud.com/

Down-regulated or lower (120):
- Col3a1 (collagen, type III, alpha 1)
- Smpx (small muscle protein, X-linked)
- Tac4 (tachykinin 4)
- Pgam2 (phosphoglycerate mutase 2)
- Rbfox1 (RNA binding protein, fox-1 homolog (C. elegans) 1)
- Tgm2 (transglutaminase 2, C polypeptide)
- Itgb1bp2 (integrin beta 1 binding protein 2)
- Sgcg (sarcoglycan, gamma (dystrophin-associated glycoprotein))
- Tm6sf1 (transmembrane 6 superfamily member 1)
- Etv5 (ets variant 5)
- Acta2 (actin alpha 2, smooth muscle, aorta)
- Prkag3 (protein kinase, AMP-activated, gamma 3 non-catalytic subunit)
- Thbd (thrombomodulin)
- Smim5 (small integral membrane protein 5)
- Tslp (thymic stromal lymphopoietin)
- Plpp7 (phospholipid phosphatase 7 (inactive))
- Myoz2 (myozenin 2)
- Pacsin3 (protein kinase C and casein kinase substrate in neurons 3)
- Rab40b (Rab40B, member RAS oncogene family)
- Tmem182 (transmembrane protein 182)
- Tspan14 (tetraspanin 14)
- Fyn (Fyn proto-oncogene, Src family tyrosine kinase)
- Tmem119 (transmembrane protein 119)
- Stac3 (SH3 and cysteine rich domain 3)
- Bhlhe40 (basic helix-loop-helix family, member e40)
- Mamdc2 (MAM domain containing 2)
- Id1 (inhibitor of DNA binding 1, HLH protein)
- 2310043L19Rik (RIKEN cDNA 2310043L19 gene)
- Hrc (histidine rich calcium binding protein)
- Chrnd (cholinergic receptor, nicotinic, delta polypeptide)
- Pbxip1 (pre B cell leukemia transcription factor interacting protein 1)
- Il12a (interleukin 12a)
- Gramd1b (GRAM domain containing 1B)
- Capn3 (calpain 3)
- Rrad (Ras-related associated with diabetes)
- Arl6ip5 (ADP-ribosylation factor-like 6 interacting protein 5)
- Mfap3l (microfibrillar-associated protein 3-like)
- Fst (follistatin)
- Mss51 (MSS51 mitochondrial translational activator)
- Mef2d (myocyte enhancer factor 2D)
- Marchf11 (membrane associated ring-CH-type finger 11)
- Igfbp5 (insulin-like growth factor binding protein 5)
- Col8a1 (collagen, type VIII, alpha 1)
- Serpinb9b (serine (or cysteine) peptidase inhibitor, clade B, member 9b)
- Pacsin1 (protein kinase C and casein kinase substrate in neurons 1)
- Rin1 (Ras and Rab interactor 1)
- G0s2 (G0/G1 switch gene 2)
- Cavin4 (caveolae associated 4)
- Mymx (myomixer, myoblast fusion factor)
- Pdlim4 (PDZ and LIM domain 4)
- Tceal7 (transcription elongation factor A (SII)-like 7)
- Myot (myotilin)
- Serpinb1a (serine (or cysteine) peptidase inhibitor, clade B, member 1a)
- AI464131
- Serpinb7 (serine (or cysteine) peptidase inhibitor, clade B, member 7)
- Stbd1 (starch binding domain 1)
- Tbx15 (T-box 15)
- Cdc42ep2 (CDC42 effector protein 2)
- Myl9 (myosin, light polypeptide 9, regulatory)
- Hjv (hemojuvelin BMP co-receptor)
- Tcap (titin-cap)
- Srl (sarcalumenin)
- Sertad4 (SERTA domain containing 4)
- Csrp3 (cysteine and glycine-rich protein 3)
- Wipi1 (WD repeat domain, phosphoinositide interacting 1)
- Hspb8 (heat shock protein family B (small) member 8)
- Popdc3 (popeye domain containing 3)
- Cav3 (caveolin 3)
- Hk2 (hexokinase 2)
- Wfs1 (wolframin ER transmembrane glycoprotein)
- Ip6k3 (inositol hexaphosphate kinase 3)
- Myog (myogenin)
- Anxa6 (annexin A6)
- Xbp1 (X-box binding protein 1)
- Ighm (immunoglobulin heavy constant mu)
- Rdh5 (retinol dehydrogenase 5)
- Synpo2l (synaptopodin 2-like)
- Fsd2 (fibronectin type III and SPRY domain containing 2)
- Cap2 (cyclase associated actin cytoskeleton regulatory protein 2)
- 2310002L09Rik (RIKEN cDNA 2310002L09 gene)
- Tmod1 (tropomodulin 1)
- Ldb3 (LIM domain binding 3)
- Dlgap4 (DLG associated protein 4)
- Lmod2 (leiomodin 2 (cardiac))
- Myod1 (myogenic differentiation 1)
- Styxl2 (serine/threonine/tyrosine interacting like 2)
- Ube2d1 (ubiquitin-conjugating enzyme E2D 1)
- Cacng1 (calcium channel, voltage-dependent, gamma subunit 1)
- Ccdc134 (coiled-coil domain containing 134)
- Tmem38b (transmembrane protein 38B)
- Tgfb3 (transforming growth factor, beta 3)
- Lrrn1 (leucine rich repeat protein 1, neuronal)
- Dhrs7c (dehydrogenase/reductase 7C)
- Slc6a6 (solute carrier family 6 (neurotransmitter transporter, taurine), member 6)
- Parp3 (poly (ADP-ribose) polymerase family, member 3)
- Pdlim3 (PDZ and LIM domain 3)
- Lsp1 (lymphocyte specific 1)
- Itga7 (integrin alpha 7)
- Slc2a6 (solute carrier family 2 (facilitated glucose transporter), member 6)
- Txlnb (taxilin beta)
- Plpp3 (phospholipid phosphatase 3)
- Hspb2 (heat shock protein family B (small) member 2)
- Actn2 (actinin alpha 2)
- Hspb3 (heat shock protein family B (small) member 3)
- Phlda1 (pleckstrin homology like domain, family A, member 1)
- Crym (crystallin, mu)
- Nmrk2 (nicotinamide riboside kinase 2)
- Fgf13 (fibroblast growth factor 13)
- Mid1ip1 (Mid1 interacting protein 1 (gastrulation specific G12-like (zebrafish)))
- Klhl30 (kelch-like 30)
- Cacng6 (calcium channel, voltage-dependent, gamma subunit 6)
- Trim54 (tripartite motif-containing 54)
- Fam167a (family with sequence similarity 167, member A)
- Myf6 (myogenic factor 6)
- Myom3 (myomesin family, member 3)
- Apobec2 (apolipoprotein B mRNA editing enzyme, catalytic polypeptide 2)
- Acsl6 (acyl-CoA synthetase long-chain family member 6)
- Cd36 (CD36 molecule)
- Srpx2 (sushi-repeat-containing protein, X-linked 2)
- Hes6 (hairy and enhancer of split 6)

Study: GSE28457
